Organism: Homo sapiens
Source: Harmonizome dataset DeepCoverMOA Drug Mechanisms of Action
Set type: drug perturbation
Association: gene-small molecule associations by differential expression of gene following small molecule perturbation
Measurement: protein expression by mass spectrometry

High expression (98):
CCDC57 SPAG17 THAP9 TMEM222 NEB ENO1 MOCOS RNF111 IKZF5 NPHP3 ARNT2 CBFA2T2 E2F2 KMT2B ARL16 SERF2 KMT2C TBC1D32 ZG16B AEBP2 GSE1 RAET1G SPHK2 ASAP3 ANKRD24
MROH6 MAP3K20 PPFIBP1 VCPKMT RAB36 SPATA2 MKS1 ENTREP3 TRIM9 WTIP RAP1B ABRACL SIAH2 OTUD7A B2M RTN2 ZNF691 TPM4 RASSF7 TPM2 SDF2L1 FJX1 RNF5 C19orf44 CEP112
KIFC3 NAGS CHAC1 TRERF1 GNB5 ROBO3 DUSP7 ZNF814 PPP1R2B ZKSCAN3 SOX7 FEM1C PIM1 ZEB1 ARL6IP6 TNFRSF21 TMEM67 RPGR FANCM GTF2A1 KATNIP ACTR3B S100PBP ATP6V1E2 TTC13
ICOSLG ZC3HAV1 CCAR2 FBXW4 TMEM102 TTC31 TMEM39A CHCHD2P9 DLG1 MEGF6 ANP32A FDXACB1 ZNF675 APOBEC3B PPP1R12C TNFRSF10D TTC21B ALDH1A1 ELOF1 ZNF692 MIEF1 ZNF107 HYLS1

Low expression (99):
CACNB3, CLSTN3, MYH15, AZGP1, KCTD21, DNAH1, GPATCH3, SLC6A8, ZNF714, BMPR2, NFE2L3, NR4A2, CACNA1E, FRS2, TRIM35, IFIT3, PAH, PTTG1IP, ANKRD36, ZDHHC18, PRR5, PITX2, CSTPP1, FGFBP1, TESK1,
PLXND1, DTD2, SNX33, SULF2, CDPF1, RABAC1, TLR3, TRIM68, CBX7, NAA38, ZNF101, TMC4, DPYSL2, ZC4H2, MAGEA2, AKTIP, GLI2, PIGX, ACSL6, SH2D3A, BHLHE40, PUM2, B4GALT5, ZNF124, MGLL,
JAG1, JOSD1, ADGRV1, DNM1, KCTD6, ULK1, PHF1, FN1, USP53, PECR, H1-5, UBE2E2, ZXDC, ZNF669, ABCC9, ANKRD39, CCDC73, UQCR10, PPP1R16A, TNKS2, SH2B3, STARD4, CD81, BCO2, ZNF775,
FANCL, SEMA3A, PIGH, GSTA1, MED28, SS18, MT-CO1, TCHP, CTSA, BRWD3, FLNB, ZXDB, CLIP4, PNKD, SMO, CLU, ERCC8, KLHL23, CDK14, AASDH, LMX1B, GLMP, EMC10, CD63

Gene list: Dorzolamide
5,6-Dihydro-4H-thieno[2,3-b]thiopyran-2-sulfonamide 7,7-dioxide in which hydrogens at the 4 and 6 positions are substituted by ethylamino and methyl groups, respectively (4S, trans-configuration). A carbonic anhydrase inhibitor, it is used as the hydrochloride in ophthalmic solutions to lower increased intraocular pressure in the treatment of open-angle glaucoma and ocular hypertension. (Chemical Entities of Biological Interest Ontology, CHEBI_4702)
Link: https://pubchem.ncbi.nlm.nih.gov/compound/5284549
